# A549 OFLOXACIN 100NM 72H

Organism: Homo sapiens
Source: Enrichr library Sciplex Drug Perturbation Signatures 2025
Set type: genes differentially expressed after treatment with a drug or compound
Resource: https://jaspar.elixir.no/

Up-regulated or higher (500):
PLPP1, MKLN1, DCAF10, STRBP, PCMTD1, CEMIP2, SOCS4, DTNB, FRMD3, FBXW11, SYNJ2, SPAG9, TAF15, CNTN1, LIPH, GNS, NSMCE2, DOCK10, SIRT2, ARHGAP5, SRPX2, IDI1, CPEB2, HPCAL1, TPST1,
PDE7B, SGMS1, TMEM41B, STAT5B, FOXN2, MPP3, ITGAV, HAVCR1, DDHD1, NQO1, PSAT1, ABCC4, HAGH, PPP3CB, DDX27, STK40, CAPN2, SERPINE1, DOCK4, FXYD2, ETV3, NRAS, FBXO33, BFAR, LHFPL2,
CHD9, FHIT, PLAUR, DENND1A, RAD51B, PCDH9, DNM3, SREBF2, ABCC3, ESCO1, SLC35B4, CNTNAP3B, EZH1, LGALS12, ANKRD11, SLC23A1, TTC19, CNNM1, ST8SIA4, PCSK5, HOMER2, PPIG, ANKRD26, FAM174B, SQSTM1,
ETFA, LSM14A, QKI, R3HDM2, TAOK3, LATS2, SETBP1, TNKS, FRY, AHI1, GTF2IRD1, CAB39, SENP6, PIR, SYBU, CP, PACS2, NEBL, AUTS2, LURAP1L, AK1, ZNF609, ADGRG6, PCSK6, TBC1D5,
MINDY2, EGFR, RNF220, PCDHB16, VASP, BRWD3, GLS2, PHF21A, SRFBP1, SGSM2, PAQR5, SMARCA1, NEDD4, CACNG8, TPD52L1, COL4A4, TIPARP, LONP2, MRTFB, MBNL1, LARS1, PLCB1, HNRNPLL, HIP1, NR5A2,
ODR4, NR1D2, MAML3, BMERB1, ANK3, TNPO1, SETD5, TGFBR3, SREBF1, HEATR5B, MLPH, DYNC2I1, PLEKHM2, ATXN3, GSPT1, HIF1A, ATP1B1, LDLR, NAPEPLD, FAM135A, FAM222B, KLF12, CUX1, CEP126, ECE1,
SLA2, AKR1A1, ALPK2, NFE2L1, MARK4, CERS6, NQO2, ELOF1, NCOA7, ATOSA, SEL1L3, CREM, PSME4, ABTB3, ZKSCAN1, SCD, UGDH, FDPS, ULK1, LDLRAD4, PLCXD3, PIP5K1A, EHBP1, GYS1, PIK3C2A,
RNF145, STAT3, TMEM44, NBEA, CAPZB, NRG1, SYT1, BMPR1A, LPIN1, TOM1L1, SESN2, SNAPC3, PACS1, XIAP, SLC3A2, ADCY9, NDUFAF6, ARHGAP12, JUP, TPM1, DLGAP3, ATXN7L1, CLASP2, RAB40C, TM4SF20,
RABGAP1, DDB2, BCAS3, LRRC28, UBE3C, FOSB, COL4A3, TOM1L2, PCED1B, NDRG3, RNASE1, ITSN2, GDF15, MYOF, SLC25A21, MBD5, EZR, CNTNAP3, LRBA, N4BP2L2, TBC1D8, TFPI, TXN2, TMEM120B, ABCC2,
PI4KA, PRKD2, TGOLN2, GPR75-ASB3, MUSK, PPP6R3, ST3GAL6, PDE6D, TBC1D4, SPATA6L, USP9Y, DNAH14, SLC7A5, MYO1D, NBPF15, THSD4, RASAL2, DIPK1A, DPYSL2, MDM2, RALGAPA1, CARS1, ZBTB4, IRAK2, PLEKHH2,
LOXL2, GNAQ, EXOC6B, TMPRSS4, AKT3, APLP2, SLC38A1, GPRC5A, NAMPT, KLHL5, ETF1, CLIP2, PIAS1, KLF6, SATB2, MARK3, FCGBP, VSIG10, CAPN8, GLYR1, GRAMD1B, DNASE1, SMOC1, PGAP1, RNF38,
WDFY2, GMCL1, MYO9A, RHBDD1, RGS17, PTPRM, DNAAF9, DYNC2H1, OPHN1, ATP1B3, BLVRB, NPEPPS, KANK1, GNE, DGKH, RILPL1, SEC11A, FAM193A, TMEM164, RIOK3, NPAS2, DIXDC1, PTBP3, ERMP1, WWOX,
PNPLA7, ARHGAP18, SORCS1, MTA3, CDR2, PTPRG, PTPRJ, SPIRE1, SLC39A11, TRIB3, FGD6, TXNRD1, PNKD, ANO6, APP, RERG, PCNX2, CTPS1, SCAF1, PHYKPL, BORCS5, CST1, SMC6, PTDSS2, SERINC5,
TUBD1, DAPK1, EIF4G3, EPB41L1, FMNL2, ARF4, USP32, L2HGDH, VPS13C, RAB1A, GALM, MMAB, NT5C2, DUSP4, AKR1B1, SLC25A13, CSNK1D, LARP1B, ITGA10, ARHGAP24, OGT, ARL15, KLHL42, MED27, LRRFIP1,
DHX32, LRCH3, SLC38A2, NCEH1, NFIA, SOS1, CLIP4, ZNF644, LRRK2, SDCCAG8, RFX3, GCLM, HDAC7, TRAPPC9, ATXN1, TANC1, MFSD11, ITGA2, TNFSF15, MATN2, DNMBP, LITAF, BCL6, LPP, C1RL,
PKD1L2, SH3KBP1, ZMYM5, BCR, USP53, AKR1C1, SNF8, NFE2L2, TBC1D15, PON2, ZCCHC7, NOSTRIN, UACA, TRERF1, PTGR1, KDM5B, MCCC1, TACC2, KDM2B, WWP2, CACNA2D1, VPS8, CYP24A1, SYTL2, PPP3CA,
IQGAP2, ZNF207, MAGI2, ANKIB1, HDAC8, MBNL2, ZFP36L1, DPH6, LRMDA, TMEM135, MRTFA, CNKSR3, TPCN1, CHORDC1, GULP1, CYB5D2, MVD, EPHX1, TRAPPC10, IGSF1, PLCB4, SLC35F3, SPAG1, INTS6, EXOC4,
PTPN13, ITGB5, WDR41, TCF12, RHOQ, CCAR1, TACC1, TNS3, NPLOC4, PTPRK, UGCG, NR4A1, FAM168A, RAB7A, UTRN, BMPR1B, THSD7A, ZBTB20, POLK, INVS, INTS3, RAPH1, MEF2A, CYSTM1, CARM1,
IARS1, CLU, ARMH4, EPB41, BCAT2, GOLM1, MALT1, ARHGAP9, LRRC23, MGLL, MAP3K14, SNX25, RICTOR, CDK19, GOLT1A, ARHGAP10, PROC, PARD3B, GATAD2B, VPS54, KLHL24, FGL1, EBF4, NBEAL1, PPP1R9A,
NR6A1, ATF7IP2, DIAPH2, FOSL1, TPM4, ZHX2, FRK, HEATR5A, FAM177A1, MTERF1, CAMK2D, ARL3, PATJ, HSD17B14, TBC1D2B, GCNT3, SMIM14, TIGAR, SEZ6L2, UGGT2, MTHFD1L, ATXN2, ERRFI1, SLC2A13, ANKS1B

Down-regulated or lower (500):
POTEF, SEMA4B, MYBBP1A, RREB1, NFATC3, TAOK1, PRRC2C, CSGALNACT1, DNAJC5, ACTN4, ARHGAP21, SERGEF, NEDD4L, AKR1C2, AKAP12, TUBB, SMPD4, POLA1, ITGA3, CYBA, RPS16, GABRB3, TKT, TM4SF1, PRC1,
CBX5, RHPN2, NUFIP2, PDE7A, MYO6, IBTK, PDE4B, TPM3, RNF19A, TNRC6A, MTCL1, SPTBN1, MRPS34, NUP62, EFNA5, TSPAN14, FTL, DIAPH3, ANKRD27, PSMD8, RPS2, MCU, ASCC3, SMAD3, PPP1R13B,
SPATS2, AGR2, SRGAP1, IPO7, GAPDH, PA2G4, RPS20, FAF1, SBNO1, TRIM28, RPLP1, ZNF75A, TRAM1, HSPD1, PCBD2, TPI1, WDR43, KRT7, SUMF2, CENPP, JMJD1C, FAT1, ARID1A, GPC6, AKAP9,
ERC2, ARHGAP26, TMOD3, HSP90B1, ZFR, TMC5, PSMD11, SF3B1, RPL13A, AKR1B10, DDX56, TOB1, BTBD7, CCDC88A, FANCI, HCFC1, YWHAB, MACROH2A1, BAZ1B, TLK1, ACTG1, CDC27, CCDC68, MTDH, ZSWIM6,
TMSB10, RRBP1, CLSTN1, MAVS, TBX18, PRKCA, LOC112694756, COPA, MEGF9, YWHAQ, IQGAP1, TUBA1B, PKN2, HNRNPA1, HSP90AA1, CCT7, MLKL, RC3H1, PDE10A, ZNF148, UBC, NUCKS1, ANKRD44, RTN3, PSMD1,
RANBP17, CRIM1, DSG2, RNF216, AAGAB, SND1, POGZ, SPRED2, PSMD14, KRT18, ZNRF3, PXDN, SH3RF1, PPP3CC, VCL, FBXO11, PDZD8, GOLPH3, PKM, ACTN1, RPS6, KYNU, VPS53, UBE2E2, LRP10,
RPS5, RPL8, LRRC59, ALDH3A1, KSR1, ANXA2, ADGRL2, JPT1, ASXL2, RPS8, CCND1, RPL32, LATS1, CLDN2, METTL8, CCT3, EXT2, PTEN, ZFHX3, RPL15, GMPS, IGFBP4, ZNF618, MUC5B, WNK1,
EXT1, SEPTIN9, MAP4K4, FAM107B, MLEC, STK24, PMEPA1, EEF1D, SHANK2, LRIF1, GOLGA4, TESC, PKP4, RBMX, TMSB4X, TFCP2, CSDE1, NDUFS8, ST6GAL2, FAM13A, ENAH, OGA, ANXA4, NEO1, SIPA1L3,
HDLBP, MED13, R3HDM1, RTN4, CCNI, DSPP, ARHGAP11B, FN1, ENO1, VIM, TCF7L2, IGF2BP1, BAZ1A, DHX9, RFWD3, CEACAM6, FBXL2, GRAMD1A, FNDC3B, BLTP2, HNRNPC, IGF1R, DENND5B, FYCO1, POU2F1,
SLC12A2, ABI1, HSPA8, ECPAS, STX1A, RAB3GAP2, MAPKAP1, WWC1, PDE3A, RPL4, ZRANB3, MGA, TGFBR2, MAP2K1, SSH2, IGFBP3, MRPL13, PDXDC1, EIF3I, MYO9B, FNDC3A, ACSL3, EVA1C, CLTC, HSPA5,
PRKCE, ACAP2, ANTXR1, CPLX2, CDK6, PARD3, PDLIM5, CALR, GLG1, FLNA, CANX, MYH9, ANKFY1, DHDDS, LUC7L3, CD63, PUS7, FGG, CDC42BPB, MTUS1, ALDH1A1, CD44, UTP20, DNAJC1, RPS7,
KPNA6, GPBP1, HSP90AB1, LCLAT1, TP63, SERBP1, TMPO, KIF13A, PTPRF, PUM2, TJP1, USP34, PLD5, DNAJB14, USP9X, KANSL1, MYO10, NCOA3, EGLN1, TBC1D14, TASP1, PITPNC1, CENPF, CAPRIN1, YWHAE,
ARMH3, VCP, LARP1, SRPK1, PABPC1, SMCHD1, OSBPL10, EIF3A, RBM15, VPS72, PPIB, CMIP, CAPNS1, FADS2, PFN1, LAMA5, ZBTB38, MED13L, PLA2G4A, MAP3K20, CCDC91, PYGB, SYNE2, RPL23, EML4,
HACD3, COTL1, KMT2C, KIF18B, SHTN1, RPL27A, PTPRA, RNF111, INTS7, TLE5, NOTCH3, RPLP2, GPAA1, ALDH3B1, CTNNA1, DCAF6, RPS11, SETX, SMURF1, CTBP2, TTC3, DPY19L1, EIF4G2, AP2B1, HNRNPUL1,
RPS27A, LDHB, EIF5B, FTH1, CMSS1, BRIP1, FBXW8, RPS19, CA12, NRP1, RAB10, ABTB2, SUZ12, RPS18, DDX5, MAP1B, KRT8, RHOBTB1, RBPMS, TXNDC12, CCDC57, PHF12, TPX2, KHSRP, KDM4C,
GLIS3, CREB1, VCAN, S100A6, BSG, PDE4D, BICC1, TMEM87A, SMG6, MKI67, STIP1, RPL11, PSMB7, SLC22A3, GMDS, XPR1, HUWE1, RANBP2, RNF213, TMEM51, RPS14, RPS3, YY1, KIF13B, PRKCSH,
TGFBI, ATP9A, NCOR2, UBAP2, ABCC1, RNF43, ITGB1, BRCA1, EIF4B, SRPK2, NEB, PRPF40A, DCBLD2, RPL19, STX8, MLLT3, PLEC, SCAF11, SETD2, NCAPD2, PSMD2, ZMYND8, MPG, PTK2, PBX1,
GLCE, SPTAN1, CD81, ATAD2, UBL4A, RPS12, MGST1, PARP4, SLC39A14, BRI3BP, LAMC1, KIF4A, COX8A, DUSP16, PPP4R3A, MUC5AC, DERA, FTO, PDIA4, TPR, XRCC5, KPNB1, RBM3, NCOA2, TEAD1,
PAPPA, KMT2E, DSCAM, ST3GAL2, HIPK3, KRT81, LRP8, CCDC138, RBL1, NR3C1, SNX13, SUPT16H, TMED10, PLCH1, ARHGDIA, PRKDC, KDELR1, TRIO, EIF4G1, TOP2A, SMC4, EIF3B, MYO1E, SMARCC1, AKR1C3,
LCOR, TLK2, FKBP5, TUBB4B, TNIP1, UGGT1, AHNAK2, RPLP0, VKORC1L1, POLR2L, LAMB1, RPL23A, LYN, TTC28, ALDH18A1, IMMP2L, PPP1R12A, NAP1L1, MPRIP, IREB2, GNPDA1, SNAP25, PUM1, LRPPRC, ATP2A2
